Epac1-PLN transgenic Cardiomyocytes Transgenic GSE65651
Mus musculus, Enrichr library RNA-Seq Disease Gene and Drug Signatures from GEO

Study: GSE65651
Set type: genes differentially expressed between conditions of a GEO RNA-seq study
Resource: http://www.ncbi.nlm.nih.gov/geo/

Up-regulated or higher (499):
Asb11 Adgrf5 Timm23 Asb2 AI314180 Gpi1 Tmem65 Atp5f1d Ndufa10 Dhrs7c Ubc Rpl18a Ptpn11 2310002L09Rik Slc20a2 Rplp2 Pabpc4 Rpl3l Inppl1 Rpl4 Adcy6 Cox7a2l Fkbp4 Uqcrh Fam174b
Klhl41 Nme2 Popdc2 Sod2 Mtfr1l Eif4g2 Gm10053 Sgca Dcaf6 Ndufb9 Calu Slc16a1 Fitm2 Dynll2 Clu Gsn Ank1 Rps15 Reep5 Hjv P4hb mt-Nd4 Rragd Gm15459 Rab1b
Immt Afg3l2 Mrpl12 Gm7336 Aldoa Myom1 Rrad Bcam Kif1c Cd36 Enah Ndufb10 Flnc Uqcrq Pkm Oaz2 Timm17a Rack1 Ptp4a2 Stip1 Usp47 Hspg2 Ctdsp2 Pgk1 Sparc
Ltbp4 Atp5f1c Lpgat1 Dag1 Pebp1 Smpd1 Egr1 Mdh2 Ptp4a3 Rps3a1 Rps20 Ugp2 Tpt1-ps3 Kmt5a Fbxo40 Eef1a2 Gm28661 Rpl7 Atp1a1 Actn2 Alpk2 Itgb1 Sptan1 Eif3a Nudt4
Serf2 Pdlim5 BC005537 Adss1 Lama5 Atp5f1a Kcnk3 Got1 Sgcg Maged1 Pam Golga4 Inpp5a Dlst Filip1 Tmod1 Map4 Tpm1 Tmem38a Hspa9 Eno3 Lpl Amd1 Ano10 Cds2
Gm8355 Hspe1 Fam234a Nrdc Fos Gm13394 Adipor1 Ndufa8 Egln1 Mlf1 St3gal5 Ssr3 Atp1b1 Tmem259 Sorbs1 Bag3 Sparcl1 Nebl Fsd2 Ppp1cb Tpt1 Ctnnb1 Mrpl42 Tcp1 Rps2-ps10
Map7d1 Bltp2 Cdv3 Daam1 Atp6v0c Ccn1 Arhgef12 Usp13 Eef1g Laptm4a Ccnd2 Slc6a8 Apobec2 Jak1 Atg9a Rhoq Dnaja4 Slc8a1 Rpl19 Perm1 Chchd2 Dusp18 Bdh1 Tead1 Eif4e
Tpi1 Rcan2 Cltc Rplp0 Ldhb Slc25a5 Eef2 Rps3 Tecr Mknk2 Mybpc3 Ndufb8 Ndufb11 Ndufs7 Xirp1 Atp5po Lmod2 Trp53inp2 Lamp1 Acadm Armc2 Serinc1 Ldb3 Cox7a2 Clip4
Sspn Ndufb5 Mfn2 Atp5f1b Synpo2 Rnf13 Mypn Rpl13a Mtus2 Rps5 Dnaja2 Gfm1 Myh7 Cst3 Rapgef3 Tuba8 Synpo2l Atp1a2 Myh6 Ddrgk1 Ndufs2 mt-Nd3 Msrb3 Casq1 Ces1d
Cox6a2 Ehbp1l1 Rpsa Gm10175 Cox4i1 Akt1 Igf2r Snta1 Hsph1 Slk Cd81 Ckmt2 Nrap Sorbs2 Psap Fndc5 Clptm1 Srl GM20721 Tecrl Macf1 Fhl1 Lynx1 Chchd3 mt-Nd1
Rpl18 Hhatl Mlec Ctsd Ndrg2 Dsp Akap6 Ivns1abp Srf Mdh1 Camk2d Uqcrc2 Actb Itm2b Ccng1 Atp6v0a1 Rasl10b Rhot2 Ctsa Acta1 Mpc1 Spop Eef1b2 Tmed2 Des
Kif1b Slco3a1 Uqcrc1 Plod1 Tle5 Ube3b Art3 Usp28 Acss1 Mbnl2 Unc45b Ndufv1 Csde1 Serpinh1 Cct3 Tubb4b Kremen1 Smpx Acadl Tuba1b Plec Ndufs8 Col4a1 Ldha Ppp1r12b
Hk2 Jph2 Hspd1 Lmod3 Zfp106 Atp6ap1 Clic5 Myoz2 Fxyd1 Ndufv2 Rplp1 Cenpb Rabl6 Chpt1 Rpsa-ps10 Nppb Prrc2a Retreg1 Egln3 Ryr2 Herpud1 Atp5pb Palld Gm43302 Fastk
Fbxo32 Myot Rilpl1 Pde4dip Dst Itga7 Ybx1 Zfp91 Rps14 Rab7 Rnaset2b Cdh13 Rpl7a Pgam2 Rpl26 Ndufs5 Serinc3 Gys1 Fxr1 Dmpk Perp Fhod3 Rbm38 Cox7c Itgb1bp2
Fth1 Atp5mc1 Rps7-ps3 Gpc1 Coro6 Lamp2 Wfs1 Wnk1 Raf1 Gm29216 Rapgef1 Dlat Tns1 Csrp3 Amfr Sh3bgr Qki Ybx3 Txn2 Etfa H1f2 Ackr3 Eef1a1 Etfb Tgm2
Hnrnpa2b1 Samm50 Aqp1 BC004004 Hdlbp Ppp2r3a Map3k20 Ankrd23 Clic4 Cpe Igfbp5 Zdhhc5 Canx Txnip Mapkapk2 Hsp90aa1 Ctsb Trdn Ttn Kif5b Gm15500 Nfe2l1 Lamb2 Vdac2 Hspb1
Mrpl51 Rps4x Clip1 Hspa8 Ndufs3 Hspb7 Sord Bsg Gm10288 Kiz Slc35f5 Mpc2 Ndufa9 Gpx4 Psme4 Eif5a Cd59a Ckm Myo18b Ndufb7 Polr2m Mgst3 Fhl2 mt-Nd2 Retsat
Atf6 Ak1 Rps17 Prkar1a Ppargc1a Rps11 Tmem201 Tef Uba52rt Tuba4a Jam2 Ktn1 Trak2 Ehd4 mt-Atp6 Hrc Ptprm Cpxm2 Mast2 Slain2 Slc25a3 Klhl31 Actc1 Ube2d3 Pygm
mt-Nd6 Nexn Xirp2 Scn5a Slc25a39 Cryab Coq9 Rpl8 Tmem182 Ahsa1 Ca14 Atp5mc3 Gyg1 Slc25a4 Ndufa11 Slc2a4 Lpin1 Atp9a Cox6b1 Sptbn1 Trak1 Idh3a Acta2 Casq2 Tfrc
Ccni Rcan1 Aco2 Afap1l1 Agl Obscn Naca Rpl6 Nudt3 P4ha1 Acot13 Slc35e1 Rnf10 Podxl Slc4a3 Tnni3 Hsp90ab1 Prdx2 Pakap Uqcrb Alas1 Cyc1 Ankrd40 Ppp1r3a

Down-regulated or lower (498):
Dglucy, A530016L24Rik, Abcc9, Ablim1, Abracl, Acaa2, Acad12, Acadsb, Acadvl, Acat1, Acot1, Acot2, Acox1, Acsf2, Acsl1, Acyp2, Adcy5, Adk, Adprhl1, Adra1a, Adra1b, Adrb1, Agpat2, Agpat3, Ahcyl1,
Akap7, Akr1b10, Akr1b1, Aldh2, Aldh5a1, Angpt1, Ankrd1, Ankrd17, Anks1, Antxr2, Aox1, Apbb1, Aplp2, Apmap, Arel1, Arhgap5, Arpp19, Ate1, Atf3, Atp2a2, Atp5me, Atp5pd, Bcat2, Bckdha, Bhlhe40,
Bhlhe41, Bmpr1a, Brd2, Bri3, Btg2, Grcc10, C1qbp, Cacna1c, Cacna2d1, Cacnb2, Cad, Calcoco1, Calr3, Cap2, Cat, Cavin4, Ccdc117, Ccdc186, Ccdc90b, Cdc42bpa, Cdk13, Cdk18, Cebpb, Celsr1, Cep350,
Chchd10, Chkb, Chm, Cisd1, Cish, Clasp1, Clasp2, Clpb, Clpx, Cluh, Cnbp, Cog5, Col3a1, Comt, Coq2, Cox17, Cox6c, Cox7a1, Cox7b, Cp, Cpeb2, Cpeb4, Cpox, Cpt1a, Cpt1b,
Cpt2, Crat, Crbn, Cs, Csf1, Ctcf, Ctnna1, Ctnnal1, Ctps1, Gatd3a, D2hgdh, D5Ertd579e, Dazap2, Dbi, Dbp, Dctn6, Dcun1d2, Ddo, Ddx3x, Ddx5, Ddx6, Decr1, Dedd2, Dip2c, Dnajb1,
Dnajb5, Dnajc28, Doc2g, Dock8, Ech1, Echdc2, Echdc3, Eci1, Eci2, Efnb3, Eif2s3x, Elf2, Emilin2, Emp2, Entpd5, Epc2, Ephx2, Epm2a, Erc1, Erdr1x, Esrrg, Etfdh, Extl1, Fabp3, Fah,
Fbp2, Fbxo21, Fbxo31, Fermt2, Fgf1, Fig4, Fkbp3, Fh1, Fmn1, Fosl2, Foxo3, Frmd5, Fuca2, Fus, Fyco1, G0s2, Gabpa, Gadd45a, Galnt15, Gapdh, Gata4, Gata6, Gclm, Gja1, Glul,
Gm10132, Gm10182, Kpna2rt, Gm10259, Gm17131, Gm17132, Mtrnr2l7, Gm28438, Strit1, Ankrd23, Gm4459, Gm7293, Gm8113, Gmnn, Gmpr, Gna12, Got2, Gpam, Gpcpd1, Gpd1, Gpd1l, Gpr146, Gpr22, Bhlhb9, Gpt,
Gpx3, Grk5, Gsta4, Gstm1, Gstm2, Gstm7, Gtf3c1, Gtf3c4, Hadha, Hadhb, Hand2, Hba-a1, Hbb-bs, Hbp1, Hdhd2, Herc1, Hibch, Hmcn1, Hmgcs2, Hmgn2, Hnrnpa0, Hnrnpab, Hopx, Hsd17b11, Hsd17b4,
Hsd17b8, Hsdl2, Hspa1a, Hspa1b, Hspa5, Hspb6, Iba57, Idh1, Idh2, Idh3b, Idh3g, Il15, Impa2, Impact, Inka2, Inpp4b, Ints4, Ints6, Irs2, Iscu, Isoc2a, Ivd, Jph1, Jpt1, Jun,
Jund, Jup, Kank1, Kansl1l, Kbtbd12, Kcnip2, Kcnv2, Kdm5c, Klf9, Klhdc8a, Klhl24, Larp4, Lars2, Lbh, Ldhd, Lims2, Lipe, Lmo7, Lrrc1, Lrrc2, Lta4h, Macrod1, Mafk, Magi3, Man1c1,
Map1lc3a, Mat2a, Mb, Mcur1, Me1, Mepce, Micu2, Midn, Mims1, Mlip, Mlycd, Mmd, Mmut, Mon2, Morf4l1, mt-Co1, mt-Co2, mt-Co3, mt-Cytb, mt-Nd4l, mt-Nd5, Mttp, Mtus1, Myh7b, Myl12a,
Myl2, Myl3, Mylk3, Myom2, Nabp1, Nadk2, Nav2, Ncor1, Ndufa13, Ndufa3, Ndufs6, Nedd4, Nek7, Nfe2l2, Nfia, Nipsnap2, Nnt, Nqo1, Nr3c2, Nr4a1, Nrp1, Ntn1, Nuak1, Nudt7, Nup153,
Oat, Ogdh, Ogt, Oplah, Osbp2, Osbpl3, Otud1, Oxsr1, P3h4, Pacsin2, Pagr1a, Pah, Pank1, Pank4, Paqr9, Park7, Parm1, Patj, Pbx1, Pcca, Pccb, Pcf11, Pcmtd2, Pde1c, Pde3a,
Pde4a, Pde4b, Pdia6, Pdk1, Pdk4, Pdpr, Pdrg1, Pex11a, Pex19, Pex7, Pgm2, Phlda1, Phldb1, Phlpp1, Phyh, Pik3r1, Pirt, Pkia, Pkp2, Plekhb2, Plin2, Plin4, Plin5, Pln, Pnpla2,
Pnrc1, Polr1e, Ppara, Ppil1, Ppp1r3b, Prkab1, Prkab2, Prkaca, Prnp, Prps2, Prrg1, Prune2, Psmd1, Psme1, Ptgds, Ptgr2, Ptp4a1, Ptpn3, Pygb, Rab11b, Rab21, Rasal2, Rbbp7, Rbfox1, Rbm39,
Rbm5, Rftn1, Rhob, Rit1, Rnf150, Rpl10, Rpl12, Rpl29, Rpl30-ps9, Rps2, Rras2, Rsrp1, Rtl8b, Rtn4r, S100a1, Scd4, Scn4a, Scn4b, Scp2, Sdha, Sdhaf2, Sdhb, Serpinb6b, Sh3bp5, Sik1,
Slc22a5, Slc25a11, Slc25a20, Slc25a22, Slc25a34, Slc25a42, Slc27a1, Slc38a2, Slc44a2, Slc7a1, Slf1, Smim14, Smim19, Smyd1, Snd1, Spg7, Sqstm1, Srebf1, Srrm2, Srrm4, Srsf5, Stk24, Strip2, Sucla2, Svil,
Tacc2, Taf1a, Tango2, Taok1, Tbc1d4, Tcap, Tent5a, Thra, Thrsp, Tmem106b, Tmem143, Tmem245, Tmem82, Tmtc1, Tnfaip2, Tnnc1, Tnnt2, Tnrc6b, Tns2, Tob2, Tprg1l, Trap1, Trim55, Trim7, Tspan18,
Ttc28, Ttc38, Twf2, Txlnb, Ubr3, Ucp3, Urgcp, Usp54, Usp9x, Uspl1, Vamp5, Vegfa, Vldlr, Vps13c, Vwa8, Xpo4, Zbtb16, Zfand5, Zfp146, Zfp622, Zfp706, Zfp568, Zyg11b
